Organism: Homo sapiens
Source: Enrichr library LINCS L1000 Chem Pert Consensus Sigs
Set type: genes differentially expressed after treatment with a drug or compound
Resource: https://maayanlab.cloud/sigcom-lincs/#/Download

Up-regulated or higher (246):
ABCC1, ABCC3, ADORA2B, AKAP1, AKR1B10, ANXA1, ANXA5, AP1S2, APEX1, APOC1, APOE, APPL2, ARMCX3, ASS1, ATP5MG, AXIN1, BAALC, BASP1, BAX, BCAR3, BEX3, BHLHE40, BIRC3, BPHL, BTG1,
CANX, CAP2, CAPRIN1, CARHSP1, CCN1, CCN2, CD37, CD44, CD58, CHMP5, CHPT1, CHRDL1, CLIC1, CNIH1, CNN3, CNPY3, CRK, CRYAB, CXCL13, CYBA, DCAF10, DDIT4, DDR1, DIXDC1, DKK1,
DMAC2L, DNAJA3, DNAJC7, DUOX2, DUSP1, EEF1E1, EFNA1, EIF2S2, EIF2S3, EIF5, ELL2, EMP1, F2R, F3, FABP7, FAIM, FAM216A, FBL, FCGBP, FDX1, FERMT2, FEZ2, FGG, FHL2, FLNB,
FOXC1, FOXD1, FZD6, GABRE, GABRP, GCNT3, GLRX3, GLTP, GNG5, GPR37, GRWD1, GTF2A2, HACD1, HDGFL3, HERPUD1, HILPDA, HLA-DMB, HLA-DPA1, HLA-DQB1, HMGA1, HNMT, HNRNPF, HOMER1, HOMER3, HSBP1,
ID1, ID3, IDH3A, IGFBP3, IL18, INHBB, IPO7, IRS2, ITGB1BP1, ITPR1, KRT10, LAMB3, LAMC1, LAP3, LMO4, LOX, LPL, LRRC1, LSM2, LYRM2, MARCKS, MCL1, MDK, MED28, MET,
METTL9, MEX3D, MGLL, MRPL42, MRPS12, MRPS16, MRPS18B, MRPS2, MTF2, MTMR11, MUC4, MYC, MYO5C, NDUFS4, NMB, NOTCH2NLA, NPIPB3, NR1H2, NR3C1, NRN1, NRP1, NTRK2, NUDT4, ORAI2, OSMR,
PAWR, PDAP1, PDE4D, PDZD2, PDZK1IP1, PHKA1, PKM, PLAC8, PLBD1, PLEKHM1, PLIN3, PLP1, PLS3, PLSCR1, PNMA1, PNO1, POLR2I, POSTN, PPARG, PPIB, PPID, PRMT1, PRR7, PSMD10, PSMD8,
PTGES, PTX3, RAB31, RAB4A, RAD23B, RAN, RASSF4, RBM3, RBP4, RC3H2, RCHY1, RFC2, RGS1, RSL1D1, RSL24D1, RXYLT1, S100A10, S100A2, S100P, SERPINB1, SERPINB6, SERPINB8, SERPINE1, SGK1, SIRT3,
SLC22A4, SLC25A6, SLC3A1, SLC6A14, SLC7A11, SMAP1, SMPDL3A, SNAPC1, SOD2, SPRY2, SRP72, SS18, STAP2, STC2, STOML2, TACSTD2, TAGLN2, TFDP1, TFPI2, TGFB1, TGFBR2, TIMM13, TIMM9, TM4SF1, TMC5,
TMEM14B, TMEM243, TNFRSF12A, TNFSF10, TOMM22, TRAF4, TRIM16, TSPAN31, UBE2I, UBE2M, UGP2, UGT2B28, UQCRFS1, VAMP8, YBX3, ZBTB35, ZNF160, ZNF239, ZNF277, ZNF665, ZNF91

Down-regulated or lower (249):
SLAMF1, LAMA3, CAPRIN2, VCL, COL6A2, NXN, ATP8A1, GZMA, HLTF, PSIP1, DAAM1, IL32, MYCL, CILP, UCP2, MMP2, EGFL6, TGFBI, GCH1, RTN3, KLF10, COL15A1, SNX4, NCALD, S100A8,
MSH6, SYT1, PLA2G2A, MAP7, HSDL2, PDGFRL, IGFBP6, RTN1, APP, PDGFRA, P4HA2, RCAN1, WFDC2, TMX4, REG3A, LCN2, SLC20A1, CFH, TOB1, CDIPT, LRPPRC, RAI2, ENPP4, RUBCN, YKT6,
APPBP2, ECM1, CRYBG1, SCGB1D2, GLG1, MAGED1, MPHOSPH9, SELENBP1, CDH1, TGFBR3, RAP1GAP, EIF5B, TBPL1, LGR5, CRABP2, ISOC1, XCL1, LANCL1, INSM1, NBL1, SLC39A8, SMTN, BRD8, EPB41L2, PPP1R2,
EFHD1, RPA1, PDGFD, HMGCS1, DPYSL3, CD320, PBX1, RERE, CST7, PNISR, ITPKB, WDTC1, CHST15, PCSK1, SRSF6, LAMP3, EIF1AY, ADIPOR2, APMAP, EIF4A2, CD46, PNOC, GZMB, MPRIP, ASPN,
VDAC3, RAMP1, FAP, ADARB1, MME, HSD17B4, EIF2AK1, PCNA, RRBP1, SARAF, ACKR3, TNKS, TRAF5, ASAH1, MED24, PIP, CENPU, ACAP2, IRF6, WWOX, COL5A2, DDHD2, LSS, LDLRAP1, BGN,
CDC25B, DPYSL2, GALNT2, REG1A, CBR4, IGLL1, FBLN1, MYBL1, ABCC4, PDZRN3, CACNA2D2, BLVRA, EFR3A, IL13RA1, WFS1, PTGER4, RCAN2, VOPP1, FCGR3B, IFI6, SH3BGRL3, CTSV, MYCN, FAM111A, GOLGA8H,
PIK3R4, IL2RB, SKP2, SORL1, SNAP25, COQ8A, KAT2B, GATA6, RBP1, SCGB2A2, MEIS1, L1CAM, STC1, PRF1, TARDBP, ZBED2, FAM117A, TMEM97, NUP133, ESYT1, MTHFD1, PTGIS, DTL, DIPK1A, TOMM70,
MTUS1, AK1, PCK1, LRRC17, SRD5A1, DNAJC12, ANKMY2, TFF3, KPNA6, CRISP3, HBB, CCNE2, EPHX1, ADCY1, SRP54, IGFBP5, TXNDC9, HMMR, SUN1, CHGB, CPNE3, BTN3A3, EMX2, HNRNPA3, CXCL6,
WT1, NAT1, LUC7L3, P2RY14, CENPE, HMG20B, MBNL1, PAPSS2, GCA, CCL5, DGLUCY, PPP2R3C, LGALS3BP, EPB41L3, SPEN, NCOA2, ST6GALNAC2, TBC1D4, COG5, OSR2, CYFIP2, TSLIG3A, GALNT10, RPS6KA1, MAD1L1,
RBM15, USP48, ADAMTS1, NOSIP, REG1B, YTHDF3, ANKRD46, HACD2, COL3A1, ACAA1, SHTN1, TOX, REEP1, PFN2, SACM1L, SLC39A14, EFCAB14, HMGN3, SH3BP4, ATP6V0E2, EFNB2, DEFA5, PPFIA1, ACSL1

Gene set: Tanshinone-Iia
